TUL-XX023
Homo sapiens, Enrichr library LINCS L1000 Chem Pert Consensus Sigs

Set type: genes differentially expressed after treatment with a drug or compound
Resource: https://maayanlab.cloud/sigcom-lincs/#/Download

Up-regulated or higher (246):
DMAC2L, EBNA1BP2, TIMM9, ATMIN, DVL3, CDH17, ZIC1, EIF3E, SATB2, SLC25A32, SUCLA2, TMEM260, ATF1, PNO1, CIAO3, FKBP5, UGT2B17, SEH1L, HIGD2A, CCT6A, LPL, SMAD7, PPP1R14B, GPRC5A, NAA15,
SLC39A14, L1CAM, MAL, HPRT1, TRAM1, GTPBP4, SLC26A2, LUM, TIMP3, PUM3, TRIM29, MYCBP, NRIP1, ZEB2, NDUFB5, SEMA3C, BCAT1, DKC1, EPB41L4B, S100A7, TFRC, SCUBE2, NAT1, UBE3C, MKNK1,
CFTR, PIGP, RHOBTB3, CALM3, RCAN1, CXCL12, SRM, IDH3A, HSPE1, SIK1, KLF9, AGAP1, PCNA, PUDP, CEMIP, COMP, WDR12, SPCS1, DNAJB1, GPA33, PIGR, RRS1, NOP16, MYC, HIGD1A,
UXS1, MBD2, EMC2, DLAT, ZFP36L2, TIMM10, LDHB, IFRD2, CDK4, G3BP1, CCNG1, LAP3, LTBP2, PUS7, MRPL15, RAB5C, NPRL2, TSEN2, IMPDH2, ZNF22, RCN2, BICC1, IFIT1, DUSP7, MTDH,
JADE2, SPINK1, OXA1L, KRT14, PABPC4, GMNN, RNF138, THBS2, AK2, PURA, POSTN, ADARB1, FAR2, CA12, EPHB2, GRB7, DEXI, TKTL1, MYO1B, KCTD12, METTL5, HSP90AA1, NOL6, PSMG1, KRT20,
CCNA2, MAK16, IRAK3, NNT, UBA2, DDX21, EEF1E1, MYB, RNH1, C1QBP, STAT1, MAD2L1, MCM4, STAP2, CLIC5, SELENOF, CCNB1, MAB21L2, MAGEA3, DNAJC6, LRRN3, SLBP, CADM1, SDC2, ZFAND1,
MRPL39, TNS3, AREG, DPH2, MCOLN1, NCK2, RUVBL1, PPIF, UBE2E3, KRT17, TSPYL5, GCG, GOLIM4, TRIP13, NOX1, MRPL3, ZNF395, XPO7, PENK, XAF1, PAICS, COL5A1, PCK1, HSD11B2, CCNE1,
IFI44L, CDK6, TMX2, WDR3, TMEM50B, POLR2K, CFAP298, COL11A1, MAGEA6, UCHL3, THBS1, ANKRD46, THAP12, ACAT1, CDKN3, IPO13, PTGER4, RARRES1, CXCL14, SLC39A4, TMEM70, CLNS1A, DDX60, MRPS30, PPA1,
DKK1, MET, SMC2, NSA2, AIMP2, DDX39A, PTGER2, PBK, SLC26A3, CNIH1, AKR1C2, GGH, CLCA1, LEFTY1, POLR1C, GRWD1, DSCC1, ATP13A3, CP, PTDSS1, LYPLA1, RRP1B, DLD, NDUFAF3, TOP2A,
SRPRB, RIOX2, USP22, ESRP1, EGR3, GUCA2A, SNAI2, BTG3, FABP1, MT1M, TNFRSF11B, VTCN1, ALG5, CYCS, AGPAT5, SLC20A1, AP5M1, TERF2, PWP2, HSPH1, LIMS1

Down-regulated or lower (246):
ABHD4, ABLIM1, ACTA1, ACTG2, ADA2, ADAM28, ADGRG6, AHNAK, AKAP12, ALCAM, ALDOC, ALOX5AP, ANXA10, ANXA2, ANXA6, APOA1, ARG2, ARHGEF3, ARID4B, ASNS, ATF4, ATP6V1D, ATP8B1, AZGP1, BAZ2B,
BEX3, BLVRB, BTG2, CADPS2, CAPG, CCL2, CCNA1, CCNG2, CD200, CD8A, CD99, CDKN1A, CDS1, CEACAM6, CHI3L1, CHRDL1, CKAP4, CLGN, CLU, COBL, COL4A5, COPS7A, CORO1A, CPA3, CRABP2,
CREG1, CSAD, CSRP1, CST1, CST2, CST3, CSTA, CTSD, CTSE, CXCR2, CXCR4, DDIT3, DDIT4, DES, DLK1, DUSP4, ECHDC2, EDEM1, EEF1A2, EFHC1, EIF1AY, EIF5A, ELOB, ENPEP, ERP29,
ESR1, ETS1, F2RL1, FABP7, FADS2, FBP1, FBXW12, FGF13, FIS1, FLNA, FN1, FOXO3, FRZB, FUT8, FXYD6, FZD2, GABBR1, GDF15, GM2A, GOLM1, GREB1, GRN, GSTA4, GULP1, HAUS2,
HBB, HERPUD1, HHEX, HMGCS1, HMOX1, HNRNPH1, HOPX, HOXB2, HS3ST1, HSD17B6, HSPB8, ID4, IDH1, IGF2R, INHBE, INPP5F, ITGAE, ITGAM, ITGB7, KCNMB1, KDM5D, KDM6A, KLHL41, KRT13, KRT18,
LGALS1, LPAR6, LPP, LRRC37A3, LSP1, LTA4H, LTF, LY96, LYZ, MAGED2, MAOA, MAST4, MB, MEIS2, MLPH, MNDA, MPDZ, MSMO1, MSX1, MYL6B, MYOF, MZB1, NELL2, NFKBIA, NHERF1,
NKG7, NLGN4X, NOTCH2NLA, NPIPB3, NQO2, NR1H2, NUPR1, P3H2, P4HB, PBX1, PBXIP1, PDIA3, PDLIM3, PDLIM5, PEG3, PGC, PHGDH, PIH1D1, PITPNC1, PLBD1, PLEKHA5, PLK2, PNRC1, PON3, POU2AF1,
PPP1R15A, PRR11, PRUNE2, PSAP, PTPRE, PXDN, RBP1, REEP1, RGS1, RNF10, RPS4Y1, RPS6KA2, RTN1, S100A11, S100A12, S100P, SALL1, SCGB2A1, SCNN1A, SCPEP1, SEL1L3, SERPINA1, SERPINB9, SERPINE2, SFRP1,
SIRT3, SLC25A14, SLC47A1, SLC6A8, SLC7A11, SLC7A7, SMARCA1, SORD, SPINT2, SQSTM1, SRPX, STON1, STX1A, SULT1C2, SVIL, SYT1, TACC2, TACSTD2, TARBP1, TARP, TBL1X, TFF1, TFF2, TFPI, TIPARP,
TMEM158, TMSB15A, TNKS2, TNNC2, TNNI2, TNNT1, TPM2, TSPAN5, TTN, TUBB2A, TWF2, TYMP, WLS, ZBTB20, ZFP36L1, ZMYND8, ZNF160, ZNF611, ZNF721, ZNF83, ZSCAN18
